Organism: Homo sapiens
Source: Enrichr library LINCS L1000 Chem Pert
Set type: genes differentially expressed after treatment with a drug or compound
Resource: https://clue.io/

Up-regulated or higher (110):
ADCK2, ADCY9, APOD, APOOL, ARHGEF12, ASH1L, ATF1, ATN1, ATP6V0B, ATXN10, BNIP3, BRCA2, BRD3OS, CAPRIN1, CDC14A, CEP104, CEP57, CLEC16A, COL4A3, COLQ, CPSF4, CXCL2, CXCR5, DBI, DDX28,
DTX2, ECPAS, ELF5, EN1, FBLN2, GAPDH, HNRNPH3, HSPA1L, HUNK, HUS1, ID3, ID4, IFNA14, IFNGR1, IFNW1, IFT81, IGF1R, IGHMBP2, IGSF3, IL16, INPP5D, IPO7, ITGA4, ITPR1, KIAA0509,
KIF15, KIF17, LAMP2, LGR4, LHX1, LMO4, LMX1B, LOC100507009, LPAR2, LSM14A, LUM, MACO1, MAP3K7, MARF1, MARS1, MFNG, MLNR, MVB12B, MVP, NOS2, NPTN, NR4A3, NRIP3, NRL, NRXN3,
NTRK2, NUP133, OR10J1, PARM1, PCLAF, PMS2P1, PNP, PPCDC, PRNP, PROM1, PRPF18, PRR14, PTGDR, PTGES, PTPN22, RAB27A, RTN3, SHTN1, SLC27A3, SMARCA5, ST8SIA3, TAX1BP1, TBC1D1, TBC1D9B, TCF3,
TOX4, UBAP2L, ULK2, VIPAS39, WASHC3, XPNPEP1, ZKSCAN5, ZNF10, ZNF33B, ZNF407

Down-regulated or lower (97):
RFX5 CLN3 CCL5 EEF1D FOXD2 DCPS CCDC92 SLC5A6 CASKIN2 HOXA2 PIN1 ADM CGREF1 ERG DNAJC4 CCDC40 PPIL2 COG7 WDR26 INPP1 CD6 AP1M2 APOE SLC35F6 DLGAP4
DAXX ADSS2 AP4E1 AKT3 NUP93 EPHA3 CD81 PGGHG ASIC2 RAI14 PRKAR1B CDK1 CNTFR HCN2 B3GALT1 DHRS2 EP300 CDV3 CD47 BEND5 BABAM2 DCP1A DUSP1 MISP BIN1
PUM2 EML3 USP14 DNAH17 C6orf62 BAHD1 SFN B4GALT3 ADAT1 EAPP ANKRD12 ARTN GCAT ADGRB1 CCDC33 FDFT1 ASAP3 CCR9 AGL HADHB HFE DDR1 GPATCH8 HNRNPH3 SOCS2
GDI2 ADAM28 FST CHD3 EWSR1 FMO2 EHD1 CCHCR1 DENR AMZ2 EIF1AX EHMT1 DNAJC22 CRB1 EBNA1BP2 DEPDC5 HNRNPH2 CASP2 ABCC3 DENND1C NOP14-AS1 CIB2

Set: CPC018 A549 24H-flufenamic acid-10.0
